# TAK-733_C32

Organism: Homo sapiens
Source: Harmonizome dataset Tahoe Therapeutics Tahoe 100M Perturbation Atlas
Set type: drug perturbation
Association: gene-drug perturbation associations by differential expression of gene following drug perturbation
Measurement: gene expression by RNA-seq

TAK-733 perturbation in C32 cell line (Tahoe Therapeutics)

Increased expression (100):
- FN1 (fibronectin 1)
- LOC112694756 (uncharaterized LOC112694756)
- EEF2 (eukaryotic translation elongation factor 2)
- PABPC1 (poly(A) binding protein cytoplasmic 1)
- BHLHE40 (basic helix-loop-helix family member e40)
- CD109 (CD109 molecule)
- APP (amyloid beta precursor protein)
- SFTPA2 (surfactant protein A2)
- HSP90AB1 (heat shock protein 90 alpha family class B member 1)
- IGFBP3 (insulin like growth factor binding protein 3)
- NAV2 (neuron navigator 2)
- ICAM1 (intercellular adhesion molecule 1)
- MYH9 (myosin heavy chain 9)
- GAPDH (glyceraldehyde-3-phosphate dehydrogenase)
- FMN1 (formin 1)
- MACF1 (microtubule actin crosslinking factor 1)
- ACTN1 (actinin alpha 1)
- CD74 (CD74 molecule)
- PLEC (plectin)
- ANXA2 (annexin A2)
- NAMPT (nicotinamide phosphoribosyltransferase)
- SPTBN1 (spectrin beta, non-erythrocytic 1)
- ENO1 (enolase 1)
- VEGFA (vascular endothelial growth factor A)
- IFI16 (interferon gamma inducible protein 16)
- ACTG1 (actin gamma 1)
- DST (dystonin)
- FLNA (filamin A)
- CPED1 (cadherin like and PC-esterase domain containing 1)
- DCT (dopachrome tautomerase)
- SEPTIN9 (septin 9)
- DSTYK (dual serine/threonine and tyrosine protein kinase)
- CD44 (CD44 molecule (IN blood group))
- ASPH (aspartate beta-hydroxylase)
- RUNX1 (RUNX family transcription factor 1)
- PPFIBP1 (PPFIB scaffold protein 1)
- RNASE12 (ribonuclease A family member 12 (inactive))
- HNRNPA1 (heterogeneous nuclear ribonucleoprotein A1)
- LEF1 (lymphoid enhancer binding factor 1)
- DYNC1H1 (dynein cytoplasmic 1 heavy chain 1)
- CALU (calumenin)
- LOC102724023 (glutamine amidotransferase class 1 domain containing 3B)
- STAT3 (signal transducer and activator of transcription 3)
- VIM (vimentin)
- MKI67 (marker of proliferation Ki-67)
- PPFIA4 (PPFI scaffold protein A4)
- WWTR1 (WW domain containing transcription regulator 1)
- APLP2 (amyloid beta precursor like protein 2)
- FLNB (filamin B)
- TAGLN2 (transgelin 2)
- B2M (beta-2-microglobulin)
- SRRM2 (serine/arginine repetitive matrix 2)
- MTPN (myotrophin)
- UHMK1 (U2AF homology motif kinase 1)
- NAV1 (neuron navigator 1)
- NUMA1 (nuclear mitotic apparatus protein 1)
- BACE2 (beta-secretase 2)
- LMNA (lamin A/C)
- SRPK2 (SRSF protein kinase 2)
- COPA (coat protein complex I subunit alpha)
- ATP1A4 (ATPase Na+/K+ transporting subunit alpha 4)
- LUC7L2 (LUC7 like 2, pre-mRNA splicing factor)
- EPS8 (EGFR pathway substrate 8, signaling adaptor)
- PRRC2C (proline rich coiled-coil 2C)
- HUWE1 (HECT, UBA and WWE domain containing E3 ubiquitin protein ligase 1)
- PKM (pyruvate kinase M1/2)
- ZYX (zyxin)
- IVNS1ABP (influenza virus NS1A binding protein)
- PFKFB4 (6-phosphofructo-2-kinase/fructose-2,6-biphosphatase 4)
- TPR (translocated promoter region, nuclear basket protein)
- GAS7 (growth arrest specific 7)
- DDIT4 (DNA damage inducible transcript 4)
- HIF1A (hypoxia inducible factor 1 subunit alpha)
- FAT1 (FAT atypical cadherin 1)
- ARL6IP1 (ARL6 interacting reticulophagy regulator 1)
- CLIC4 (CLIC family member 4)
- CABIN1 (calcineurin binding protein 1)
- LDHA (lactate dehydrogenase A)
- NEDD4L (NEDD4 like E3 ubiquitin protein ligase)
- ANXA5 (annexin A5)
- UBR5 (ubiquitin protein ligase E3 component n-recognin 5)
- HIVEP2 (HIVEP zinc finger 2)
- ARRDC3 (arrestin domain containing 3)
- CAMSAP2 (calmodulin regulated spectrin associated protein family member 2)
- A2M (alpha-2-macroglobulin)
- ABTB2 (ankyrin repeat and BTB domain containing 2)
- TSC22D1 (TSC22 domain family member 1)
- XRCC5 (X-ray repair cross complementing 5)
- CHCHD3 (coiled-coil-helix-coiled-coil-helix domain containing 3)
- PI15 (peptidase inhibitor 15)
- LYST (lysosomal trafficking regulator)
- GALNT2 (polypeptide N-acetylgalactosaminyltransferase 2)
- EP300 (EP300 lysine acetyltransferase)
- HSP90AA1 (heat shock protein 90 alpha family class A member 1)
- SCARB2 (scavenger receptor class B member 2)
- SYTL2 (synaptotagmin like 2)
- P4HA1 (prolyl 4-hydroxylase subunit alpha 1)
- NFE2L1 (NFE2 like bZIP transcription factor 1)
- SETBP1 (SET binding protein 1)
- PLA2G4A (phospholipase A2 group IVA)

Decreased expression (100):
- NLGN1 (neuroligin 1)
- HSPA5 (heat shock protein family A (Hsp70) member 5)
- IMMP2L (inner mitochondrial membrane peptidase subunit 2)
- MAGI2 (membrane associated guanylate kinase, WW and PDZ domain containing 2)
- MACROD2 (mono-ADP ribosylhydrolase 2)
- MAML3 (mastermind like transcriptional coactivator 3)
- SCD (stearoyl-CoA desaturase)
- TANC2 (tetratricopeptide repeat, ankyrin repeat and coiled-coil containing 2)
- GPC6 (glypican 6)
- MDGA2 (MAM domain containing glycosylphosphatidylinositol anchor 2)
- IGFBP5 (insulin like growth factor binding protein 5)
- CDK14 (cyclin dependent kinase 14)
- TMSB10 (thymosin beta 10)
- GDF15 (growth differentiation factor 15)
- PTPRD (protein tyrosine phosphatase receptor type D)
- SCFD2 (sec1 family domain containing 2)
- PTK2 (protein tyrosine kinase 2)
- AKAP12 (A-kinase anchoring protein 12)
- ZNF704 (zinc finger protein 704)
- COL19A1 (collagen type XIX alpha 1 chain)
- LINGO2 (leucine rich repeat and Ig domain containing 2)
- NPAS2 (neuronal PAS domain protein 2)
- RBMS3 (RNA binding motif single stranded interacting protein 3)
- SNTB1 (syntrophin beta 1)
- S100A6 (S100 calcium binding protein A6)
- OXR1 (oxidation resistance 1)
- NEGR1 (neuronal growth regulator 1)
- SOX5 (SRY-box transcription factor 5)
- RFX7 (regulatory factor X7)
- HILPDA (hypoxia inducible lipid droplet associated)
- RNF24 (ring finger protein 24)
- HMGA2 (high mobility group AT-hook 2)
- FYN (FYN proto-oncogene, Src family tyrosine kinase)
- EHBP1 (EH domain binding protein 1)
- PLCB1 (phospholipase C beta 1)
- TBC1D22A (TBC1 domain family member 22A)
- FTL (ferritin light chain)
- PDE10A (phosphodiesterase 10A)
- CNOT2 (CCR4-NOT transcription complex subunit 2)
- KDM5B (lysine demethylase 5B)
- BRWD1 (bromodomain and WD repeat domain containing 1)
- MTHFD1L (methylenetetrahydrofolate dehydrogenase (NADP+ dependent) 1 like)
- ERO1A (endoplasmic reticulum oxidoreductase 1 alpha)
- RPL35A (ribosomal protein L35a)
- PLIN2 (perilipin 2)
- PTMA (prothymosin alpha)
- LSAMP (limbic system associated membrane protein)
- NBEA (neurobeachin)
- CCDC91 (coiled-coil domain containing 91)
- FRMD4A (FERM domain containing 4A)
- IGF1R (insulin like growth factor 1 receptor)
- TNFRSF19 (TNF receptor superfamily member 19)
- ADAM19 (ADAM metallopeptidase domain 19)
- GNAS (GNAS complex locus)
- GHR (growth hormone receptor)
- SLC25A36 (solute carrier family 25 member 36)
- TMEM158 (transmembrane protein 158)
- TET1 (tet methylcytosine dioxygenase 1)
- FNDC3B (fibronectin type III domain containing 3B)
- ITGB3 (integrin subunit beta 3)
- WSB1 (WD repeat and SOCS box containing 1)
- PYGB (glycogen phosphorylase B)
- CTSD (cathepsin D)
- SEMA3A (semaphorin 3A)
- MARK3 (microtubule affinity regulating kinase 3)
- CFAP20DC (CFAP20 domain containing)
- EGLN3 (egl-9 family hypoxia inducible factor 3)
- ZBTB20 (zinc finger and BTB domain containing 20)
- PHF21A (PHD finger protein 21A)
- CACNB4 (calcium voltage-gated channel auxiliary subunit beta 4)
- SEMA5A (semaphorin 5A)
- POLR3G (RNA polymerase III subunit G)
- NPR2 (natriuretic peptide receptor 2)
- CLMN (calmin)
- HS3ST3A1 (heparan sulfate-glucosamine 3-sulfotransferase 3A1)
- RBPJ (recombination signal binding protein for immunoglobulin kappa J region)
- LRAT (lecithin retinol acyltransferase)
- RPS6 (ribosomal protein S6)
- INSIG1 (insulin induced gene 1)
- TFB1M (transcription factor B1, mitochondrial)
- SUPT3H (SPT3 homolog, SAGA and STAGA complex component)
- HMGA1 (high mobility group AT-hook 1)
- RNF150 (ring finger protein 150)
- MDM2 (MDM2 proto-oncogene)
- NAALADL2 (N-acetylated alpha-linked acidic dipeptidase like 2)
- ARNT2 (aryl hydrocarbon receptor nuclear translocator 2)
- PARP8 (poly(ADP-ribose) polymerase family member 8)
- DIAPH2 (diaphanous related formin 2)
- FBXL7 (F-box and leucine rich repeat protein 7)
- BRIP1 (BRCA1 interacting DNA helicase 1)
- COL5A2 (collagen type V alpha 2 chain)
- LRRC23 (leucine rich repeat containing 23)
- MMP16 (matrix metallopeptidase 16)
- GARS1 (glycyl-tRNA synthetase 1)
- RPLP1 (ribosomal protein lateral stalk subunit P1)
- TPTEP2-CSNK1E (TPTEP2-CSNK1E readthrough)
- FHIT (fragile histidine triad diadenosine triphosphatase)
- INSYN2B (inhibitory synaptic factor family member 2B)
- ZSWIM5 (zinc finger SWIM-type containing 5)
- TPT1 (tumor protein, translationally-controlled 1)
